Set: propranolol-3059
Species: Homo sapiens
Database: Harmonizome dataset CMAP Signatures of Differentially Expressed Genes for Small Molecules
Set type: small molecule perturbation
Association: gene-small molecule associations by differential expression of gene following small molecule perturbation
Measurement: gene expression by microarray

Increased expression (97):
ADH1B, AKAP9, AP4E1, ARFGEF2, ATP2B4, BCAS3, BMP7, BMP8A, BMPR2, BNC2, BORCS6, BTRC, BUD31, C10orf95, C11orf16, C2CD2L, CA6, CAVIN1, CCL22, CD6, CEP250, COL10A1, COLQ, CPN2, CPSF1,
CTC1, DCLK2, DLX2, DNAJB5, ECE1, EPX, ESR1, EXT1, EYA3, FGFBP1, FLOT1, FSTL4, FZD4, GABRP, GNAS, GPR4, GREM1, HECW1, IL1R1, IL36RN, IQSEC1, KIF5C, KLF12, LEFTY1, LIG3,
LLPH, LMNA, MAP9, MAPK7, MBL2, MINK1, MTUS1, MXD4, MYF5, NTRK3, OPCML, OSGIN2, OTOF, P2RY4, PAK4, PCSK1N, PCSK6, PLIN2, PODXL, PRLR, PYGB, RARA, RARB, RBFOX1, RERE,
SEMA6A, SGCD, SIM2, SLC1A3, SLC35C1, SLC7A8, SLITRK2, SMTN, SORBS2, SOX15, SPANXC, SRPX2, SULT2B1, SWAP70, TACR1, TGM1, TIMELESS, TRIO, TRPC6, TRPC7, ZNF518A, ZZEF1

Decreased expression (97):
ADAMTS1 ADGB ADGRB1 ADORA3 AHDC1 AMPH AOPEP ARAP3 ARHGEF26 BBC3 BGLAP BHMT2 CACNB4 CCRL2 CD34 CD37 CD82 CD9 CDKL1 CLCF1 CLEC4E COL19A1 DNAAF11 DTX2 EEF2KMT
ELAVL3 ERCC6 ERICH1 FAM106A FAM131A FHL3 FOXO4 FRMPD1 GCNT2 GPC3 GZMK H1-5 HRAS HROB HYAL2 IFIT1 JPH3 KANSL3 KCNK5 KIAA0319L KPTN LINC00260 LOC57399 LRP5 LSP1
MEP1B MICAL3 NBR2 NCS1 NDE1 NOD1 NR3C2 NTN1 NTSR1 OR1D2 PADI1 PIN1 PKN1 PLD2 PPP4R3B PROCR PTDSS2 RAB3A RGS13 SLC22A1 SLC35E3 SMPD2 SMR3B SPACA9 SPATA20
SRPX STAB2 SYCP2 TANC2 TBC1D19 TEDC2 TFDP3 TICAM1 TNFRSF12A TRIM25 TRPS1 TSPAN2 TUBA3C UBL4A UNC13A ZBTB22 ZBTB6 ZNF219 ZNF415 ZNF442 ZNF484 ZNF711
